Organism: Homo sapiens
Source: Enrichr library Table Mining of CRISPR Studies
Set type: hits from tables of published CRISPR screens

Genes (21):
ANK1, CD36, EIF2AK4, FLT3, FOXN1, GFI1, GIMAP5, IKBKG, JAK3, KCNJ8, MAP3K8, PTPN6, PTPRC, STAT1, STAT4, TICAM1, TLR9, TNF, UNC13D, UNC93B1, USP18

Gene list: Enu screens review described pathways, PMC4276919 (Table3)
Study: PMC4276919
